BRD-K04546108_-666_HEPG2_6.0_h_10.0_um
Homo sapiens, Harmonizome dataset LINCS L1000 CMAP Signatures of Differentially Expressed Genes for Small Molecules

Set type: small molecule perturbation
Association: gene-small molecule associations by differential expression of gene following small molecule perturbation
Measurement: gene expression by L1000 assay

Increased expression (96):
1060P11.3, ALDH5A1, ANOS1, ANXA10, AREG, ARPP19, ASPN, ATP1B2, BHLHE41, BTG3, CAMK2B, CCL20, CDKN1A, CGRRF1, CHAC1, CHI3L1, CLC, CLEC5A, COL11A1, CPQ, CTNNB1, CXADR, CXCL10, CXCL3, CXCL8,
DDIT4, DEFA4, DPT, DUSP2, EGR1, EGR2, EGR3, EMP1, ENO2, EREG, GADD45A, GBE1, GNL3L, GPC4, GPM6B, GPNMB, H1-2, HBEGF, HS3ST1, ID1, ID4, IER3, IL13RA1, INPP1, INSM1,
ITGAV, JAG1, JUNB, KLF10, MAFF, MATN2, MME, MMP7, MMP9, MPPED2, NPIPB3, NR4A2, NR4A3, PCLO, PDLIM5, PHLDA2, PLPPR4, PMAIP1, PPBP, PRKAR2B, PTN, RCAN1, RTN1, SCG2, SCGB2A1,
SERTAD2, SESN1, SFN, SH3BGRL, SORT1, SPRY2, SSPN, SST, STC1, SUSD4, SYBU, TCTN1, TENT5A, THBS1, TMOD1, TXNIP, WIF1, XIST, ZBTB20, ZNF264, ZNF331

Decreased expression (85):
AK1, AKR1B10, AKR1C1, AKR1C2, ALDH1A2, ANP32A, ARFIP2, ASPM, AURKA, BASP1, BRCA1, BUB1, CASP7, CCNA2, CCNB2, CCNF, CDC123, CDC20, CDC25B, CDK19, CEBPA, CENPA, CLCA2, CLPX, CNOT7,
CYP26B1, DHRS2, DLGAP5, EPHB4, ERBB2, ERBB3, FYN, G6PD, GEMIN2, GSTA4, HOXC6, HSPA1A, IGF1R, IGFBP4, IGHD, IGHM, IGL, IMPA2, JCHAIN, KIF20A, KIF2C, KRT18, LIMA1, MCM10, MEGF9,
MGLL, MRPS2, MSH2, NMI, NPY, NR2F2, PAK2, PBK, PCM1, PDS5A, PLIN2, PLK1, POLE2, POU2AF1, PSMG1, PTPN12, PXDN, QPRT, RAD23B, RAE1, RBPMS, RHOB, RPS6KA1, SKP2, SMC4,
ST6GAL1, TBL1X, TBP, TGM2, TLR4, UBE3C, UCP2, VSNL1, XPO7, ZNF451
